Organism: Homo sapiens
Source: Harmonizome dataset LINCS L1000 CMAP Signatures of Differentially Expressed Genes for Small Molecules
Set type: small molecule perturbation
Association: gene-small molecule associations by differential expression of gene following small molecule perturbation
Measurement: gene expression by L1000 assay

Increased expression (8):
DPYD TPD52L1 SDC2 H1-2 CFH 1060P11.3 RRAS2 SAMSN1

Decreased expression (10):
OLFM1, DNAJC12, SRC, PTGES, SLC6A14, CEACAM5, RNF167, TUBB2B, CYP51A1, S100A7

Gene list: BRD-A36471396_-666_MCF7_6.0_h_10.0_um
